Set: Suloctidil
Species: Homo sapiens
Database: Enrichr library LINCS L1000 Chem Pert Consensus Sigs
Set type: genes differentially expressed after treatment with a drug or compound
Resource: https://maayanlab.cloud/sigcom-lincs/#/Download

Up-regulated or higher (242):
CXCL8, CCL20, HSPA6, TXNRD1, SLC7A11, STX3, MTHFD2, CLDN3, TLK2, PLD3, ATF3, FGFBP1, TM4SF1, FDPS, RELB, IDH1, TBL2, CLEC7A, ACSL3, GDF15, CNPY3, CX3CL1, GOLPH3L, G6PD, IFI44L,
DDIT3, SLC2A6, OAS1, EFNA1, ELOVL5, NPC1, VPS37B, SFN, SERPINA1, ZFP36, FPR1, EIF2AK3, ERG28, RUBCNL, BLVRB, VEGFA, SQSTM1, DNAJB1, GRN, HSPA13, C5AR1, UPP1, RRAGD, ME1, SOBP,
GTF2IRD1, FASN, KLF2, PLPP3, HBP1, LDLR, SLC39A8, LAMB3, FOXO3, DHCR7, TNFAIP2, APOLD1, ACP5, PTX3, CEBPG, ELL2, NUPR1, SYT1, ADM, NKX3-1, S100P, GPRC5A, ABHD4, PGD, CXCL3,
IL6, NGRN, RRAGC, SLC7A1, XBP1, CDKN1B, IRS2, TBC1D9, BMP2, MAFF, NAMPT, SPRY2, C1QB, SEL1L3, LMO3, ZNF165, HMOX1, BACH1, ATF4, PPP1R15A, TRIM29, CDKN1A, HMGCR, GNAS, GLRX,
S100A14, GALNT6, CHAC1, CXCL1, CCNG2, ASS1, SLC7A7, SLC1A5, MUC5B, CYP51A1, CASP10, ALOX5, OSER1, AKR1C2, TRIB3, DUSP5, BHLHE41, IFI27, PSAP, SOD2, SLC1A3, HMGCS1, DUSP4, BASP1, CHST15,
CD163, BNIP3L, KLHL21, ALOX15B, FADS2, PGGHG, RNMT, SFTPB, RAP1GAP, MXI1, CHI3L2, FOSL1, ISG20, CXCL2, NSDHL, PRSS8, MGLL, EDEM1, F13A1, NPL, CYBB, WBP2, RIT1, PHGDH, COLEC12,
EIF4EBP1, COXFA4L2, AKR1C1, SLPI, JUND, WIPI1, RNASE1, GFPT1, AZGP1, PMAIP1, BCL6, NFKBIA, RNF19B, IER5, SQLE, GCLM, DDIT4, INSIG1, FABP7, ASNS, TACSTD2, TGFA, TNFAIP6, PELI1, MAP4K4,
MAFB, KLF5, TIPARP, KRT23, LSS, RABGAP1L, TSC22D3, LIPG, CST1, NAPA, CLGN, DNAJB9, SETD5, IRAK1, SC5D, IDI1, ICAM1, HSD17B7, SMAD3, FADS1, FDFT1, HPCAL1, TRIB1, NFIL3, ATP2B1,
IER3, MAST4, SCD, JUN, RHOB, BAG3, TMEM158, HERPUD1, DHCR24, DUSP6, NTRK2, MMP7, KLF6, ARHGEF2, PNMA2, BTG1, MSMO1, UGDH, SFTPA2, SLC7A8, LTF, SLC3A2, CEBPB, TPP1, ARFIP2,
TLR4, STC2, AQP3, QPCT, VAT1, IFRD1, MYC, IFNGR2, MARCKS, SAT1, GTPBP2, CTH, SDCBP, NEU1, LRIF1, CD55, UGCG

Down-regulated or lower (248):
GAS1, HMGN3, DDX21, PPIH, ADGRG6, SERPING1, DEPTOR, NDUFB5, PHTF2, SCD5, NDN, ESRP2, GRHPR, UGT2B17, COPS4, ATP5MC3, PCLAF, ATP5F1A, NUTF2, MCM6, FGFR2, CBFB, DLD, PRP4K, GINS1,
ZWINT, COMMD8, NEMF, POLR2K, MPO, LANCL1, PRDX3, SPATA20, CLNS1A, TYRP1, SKP1, PRPH, THAP11, TOB1, TOMM22, LEPR, MRPL16, HADH, RRP8, PTCH1, CALD1, CILP, VDAC3, COL3A1, RECK,
SNRPD3, POLG2, ATP6AP2, TMEM14A, BDNF, CRYZ, BMI1, TMEM14B, ECI2, RAD54B, NDRG2, UGT2B15, ALDH1B1, EFEMP1, FANCG, IGFBP5, KLRB1, HAT1, SNRNP25, MYBL1, FCER1A, SUCLG1, PACSIN3, DSP, TFRC,
POSTN, PSCA, TTR, PBX1, EFHD1, C4BPA, POP5, GREM1, NAT1, KRT13, CYP2E1, ITGA2B, SELENOW, S100A7, RBP1, RNF7, RRM2, LGALS3BP, GLT8D2, PSMB3, CSE1L, PBLD, RFC5, TCP1, FERMT1,
TMEM168, HIGD1A, OBSL1, GINS2, PCNA, ATP5PF, SEMA5A, DECR1, SELENOT, HDAC1, PIK3C2B, PSMA4, FASTKD3, MYOF, WWTR1, COL4A5, TNS3, TXNDC9, LUM, GNPTAB, PEBP1, UBE2E3, ADH1C, ITGAE, ALDH5A1,
FHOD3, CROT, SLC25A14, UQCRC2, METRN, STEAP3, CTSW, CCT6A, PNN, ALDH9A1, HSD17B2, MXRA7, GBA3, ACOT7, DMD, HOXA10, ATP10D, NAE1, MYCBP, EPB41L2, PFDN4, PTGER3, REG3A, CEP57, DPYSL3,
FGFR3, NID1, OGDHL, RAB40B, CASP2, MATN2, SEC23A, PNMA8A, MFAP3L, EEF1E1, OXA1L, ELP1, INA, CLC, PARP1, TIGAR, MXRA5, MYBL2, ADA, TFDP1, UBL5, THBS1, HOXC6, ISCA1, POLE2,
DLK1, FKBP3, ATP5F1C, LOXL2, COX7B, RCN2, CA2, MRPL39, GZMB, GOLGA8A, CXCL12, CDC42, CNN1, HIBCH, CPS1, NDUFB8, HACD2, REG1A, TP53I3, NME3, PLS3, FGA, PDGFRA, PREP, LAMP5,
ALDOB, TPM2, ALDH7A1, B4GAT1, ADAMDEC1, MYRF, PASK, CRLF1, ORM1, AASDHPPT, HLTF, SMC2, CPSF6, THBS2, SET, APLP1, TRIM22, NDUFA5, ANXA10, FBXO3, SPINK1, CFH, SST, SESN1, CPT1A,
CDC123, NUP37, TARDBP, ENGASE, MAF, TOR1A, ITM2A, BLNK, RCAN2, ACSM3, RBMX, GALNT10, ISYNA1, SDHD, SNRPE, STMN1, TWF1, TMPO, PMPCA, RCAN1, TRIAP1, LSM5, VAMP1
